(R)-Verapamil (hydrochloride)_NCI-H2030
Homo sapiens, Harmonizome dataset Tahoe Therapeutics Tahoe 100M Perturbation Atlas

(R)-Verapamil (hydrochloride) perturbation in NCI-H2030 cell line (Tahoe Therapeutics)

Set type: drug perturbation
Association: gene-drug perturbation associations by differential expression of gene following drug perturbation
Measurement: gene expression by RNA-seq

Increased expression (100):
MT2A, IGFBP3, PDE4D, AKAP12, PITPNC1, PLOD2, RPL23, PM20D1, ERRFI1, CCL5, FLNB, RPS8, GBE1, COXFA4L3, SAMD4A, ITGA2, ACTN1, RPS12, HLA-B, NDRG1, PHLDB2, DOCK5, HMOX1, SPTBN1, HSPA8,
MORF4L2, ANGPTL4, STAT3, RPLP1, RPL37A, RPS17, BMP6, BASP1, NFAT5, RPS3, ARHGAP26, TIMP1, RPL36, CYP24A1, RPS27, GRAMD1B, ELL2, AGAP1, ZNRF1, RPS29, CFLAR, PRRC2C, LAMC2, WWOX, RABGEF1,
IMMP2L, ATXN1, MCL1, RPL31, TAF15, SOD2, RPS4X, HIVEP2, IER3, ZSWIM6, GOLGB1, DLGAP4, SMOC1, PTPRJ, KIAA0319, APP, TM4SF1, ABTB2, INHBA, IRAK2, S100A10, PRELID2, NPAS2, EPAS1, SFTPA2,
GALNT2, NUMB, HLA-E, SEPTIN9, PLEC, SRP14, NIPBL, FUS, DYNC1H1, TNFAIP8, UBAP2L, PHF21A, SERINC1, TANC2, ARID1B, RPL17-C18orf32, NFE2L2, TERF2IP, BTBD9, IL6, EZR, DSPP, RPL18, KIF13A, LAMC1

Decreased expression (100):
HSP90AA1 VIM GAPDH TXNRD1 ROBO2 PABPC1 ACTG1 TFPI2 TMSB10 IGF2 RPS4Y1 WDR43 HDAC9 POTEF FGB MKLN1 RTN4 TPM4 ERBIN EGR1 PTK2 PFN1 AP2B1 NQO1 S100A6
ATP5F1B P4HB SRGAP1 PKM SLC38A2 ZNF207 THSD4 RHOA RASAL2 FTL CITED2 AK1 SEMA3A ERO1A ASH1L XRCC5 HNRNPC CYP1B1 PTMA PAWR LDHA CYRIB CHN1 USP3 UTRN
RBM25 BABAM2 RHEB HMGA1 SLC7A11 RERE RAD21 RBM39 KCNQ5 DENND4A IGFBP4 CCNL1 TAGLN2 LOC112694756 TBL1XR1 KHDC4 PPP3CA PHLDA1 TPM3 CRIM1 SEMA3C PDLIM5 MTHFD1L PSMD14 FTH1
LRPPRC BICC1 ACACA THBS1 NEGR1 NOL10 SYNE2 GPRC5A HSP90B1 NUCKS1 ZFAND3 ECT2 CMIP EFNA5 RPLP0 MAP1LC3B GNAS ADGRG6 CNOT1 ADAM9 BCLAF1 KPNB1 CBX5 CENPF IST1
